Organism: Homo sapiens
Source: Enrichr library LINCS L1000 Chem Pert
Set type: genes differentially expressed after treatment with a drug or compound
Resource: https://clue.io/

Up-regulated or higher (51):
ACTL8, AKAP13, AP2S1, ATF7IP, ATG12, ATP6V0E1, BATF, BBX, BLOC1S1, C6orf62, CCDC40, CDK2, CDKN1C, CELSR3, CENPM, CEP85, CMPK1, COCH, CREBBP, CRY2, CSNK1A1, CSNK1G1, CYLD, CYP2A7, DCAF13,
DCTN5, DCUN1D4, DEPDC1, DNAJC9, DSG2, ENPP4, EPB41L2, FAM53B, FOXG1, GCAT, GPC1, IFNA2, MTERF3, MVB12B, NAXD, NEDD4L, NOTCH1, NTRK2, NXT1, PRL, RASGRF1, REX1BD, SGF29, SLC35A1, XBP1,
YJU2

Down-regulated or lower (46):
PSG3, GDF3, BRD3OS, ALDH9A1, BAIAP3, ADSL, BNIP3, KLHL27, PPIA, ALDH3A2, IMPDH1, GMFB, STAMBP, PMS2P5, FAM120A, PPP4C, PVR, NPR1, PPFIBP2, HNRNPR, SLC27A3, MPZL1, TAFAZZIN, HUS1, YME1L1,
PLA2G2E, KNG1, NSUN6, GINS2, ACLY, IFNA14, BMP2, GABPB1, PTMA, PRDM16, NCAPD2, FSD1, DNMT1, CCDC30, FAM131B, IPPK, HMBS, ATP1B1, NR2E3, KCNK5, KCND2

Gene list: CPC002 VCAP 24H-bw 723c86 hydrochloride-10.0
